Set: MGS834 Murine age24wk myocardium calorie restricted diet obese leptin def v WT GSE16790
Species: Mus musculus
Database: Enrichr library SysMyo Muscle Gene Sets
Study: GSE16790
Set type: genes differentially expressed in disease samples or models against controls
Resource: http://sys-myo.rhcloud.com/

Down-regulated or lower (130):
Pla1a, Hsph1, Aven, Tspan12, Tubb2a, Col4a2, Samd9l, Marcks, Pcsk6, B2m, Itga6, Stat1, Clptm1l, Metrnl, C1qtnf9, Elovl5, Pom121, Sox7, Kctd12b, Abat, Tubb5, Serpinh1, Lyn, Phf11d, Lmod3,
Pycard, Igdcc4, Mien1, Col6a2, Tgm2, Nrep, Ifngr2, Dut, Gask1b, S100a10, Abcc4, Myl12b, Sh3bgr, Rnpep, Dpt, Cryab, Eif4e, Ifngr1, Bdh1, Eno3, Mybpc2, Pi16, Manba, Itga1, Cav2,
Cd74, Large1, Slc25a33, H2-Ab1, Cd34, Cnn2, Vwa1, Pkdcc, Mmrn2, Rflnb, Thbd, Myct1, Sparc, Hbegf, Oxct1, Cd200, Ap1s2, Lpar6, G0s2, Gusb, Gda, Tmem50b, Tspan13, Ppargc1a, Aspn,
Acta1, C1qb, Cars2, Meox2, Wipf3, Nid1, Gimap4, Ctsz, Ifitm3, AW112010, Nrp1, Myh9, Anxa2, Ifitm2, Pcolce, Col4a1, Tmsb4x, Mndal, Ifit2, Poglut3, Cav1, Cavin3, Wnk1, Rilpl1, Rpn2,
Snca, Matn2, Nrp2, Fam43a, Cmpk2, Plod1, Aplnr, Ccnd1, Fkbp4, Zfp979, Enpep, Lgals9, Rnaseh2b, Srgn, Dcakd, H2-Eb1, Ano10, Tpm4, Bst2, Gng11, H2-Aa, Rcn1, Tmem150a, Sspn, Hacd1,
Mex3c, Ly6a, Plxnd1, Rsad2, Psmb8
